# SU-014813

Organism: Homo sapiens
Source: Enrichr library LINCS L1000 Chem Pert Consensus Sigs
Set type: genes differentially expressed after treatment with a drug or compound
Resource: https://maayanlab.cloud/sigcom-lincs/#/Download

Up-regulated or higher (245):
IFT20, S100A7, CXCL10, KDM5D, HDAC9, HOPX, NT5E, ISG15, CKB, PLAT, SKP1, MS4A6A, GSTZ1, ACE2, ASNS, HERPUD1, IFIT1, GSTA4, RFK, CBS, HMGN4, NUPR1, P4HA1, TOB1, TPSB2,
GPER1, MSMO1, CD9, AK1, SMCO4, TUBB2B, PPP2R3C, SLC25A14, CYCS, IFI27, PHGDH, TIAM1, GPM6B, HDGFL3, ABITRAM, TGIF1, NDUFA6, SST, DDX3Y, E2F2, TMOD1, OAS2, BNIP3L, CEACAM6, IFI44L,
ATP5MC2, PPP1R3C, CCNB1IP1, IFIT5, IFI44, EFEMP1, GJA1, GMPR, GRAMD2B, RNF5, VSIG4, DDIT4, PBLD, CPA3, CD200, EIF1AY, CEP57, KRT1, RAB14, ATF4, TSC22D3, DYNLRB1, COX7B, NAT1, ANKRD49,
DNAJC9, STOM, NME5, EYA2, APBB2, LPAR1, CCL20, RBX1, ITM2A, RAB6A, HPGD, CFB, EMX2, PLBD1, CD69, TCEAL1, MYB, AGR2, MX1, TMEM123, MUC16, BCAT1, PDE8B, NDUFA1, MKKS,
PLGRKT, PPP3CB, RPS4Y1, PSME1, MRPS16, KRT5, TOP2B, UQCR11, YPEL5, CTH, DIPK1A, HMGN5, HACD1, EBP, FLG, CHMP5, ALDH6A1, GGH, TUBB2A, TMEM106B, TGFBR2, UBL5, IFITM1, LZTS3, CCN5,
EAPP, TM4SF20, ARID5B, ID3, PPP1R11, SERPINI1, SPINK1, RPRD1A, PCK2, DAZAP2, COMMD3, CETN2, SMC2, STK38L, CRYL1, CHAC1, PRUNE2, METRN, FCGR2B, SFN, TMEM50B, IRX5, S100A2, TPSAB1, CST3,
EFHC2, ID4, PDGFRA, LSM2, PSMB9, GALNT12, ITGB3BP, MEIS2, PRPF4, OAS1, EVI2A, DPYD, GRIA2, OARD1, TFDP2, DRC9, KRCC1, CKS2, FOLR1, ATP6V1G1, CLDND1, CREB1, SMAD4, IDE, RNF167,
ADD3, LTBP1, PMEL, SLC31A1, BPHL, UCHL1, DMAC2L, SCN3A, TPGS2, SLC39A4, BIK, MAT2B, DEK, APOBEC3G, ACKR3, LMO4, HLTF, DKK1, SPINK5, VEZF1, CXADR, NPY, AFP, SRGN, DPEP1,
SULF1, DACH1, TYRP1, TMEM45A, DEFB1, GSDME, TMEM47, RGCC, GPM6A, PCP4, FGFR3, COX7A2, KRT13, RABGAP1, HPSE, GSAP, DOK5, PLEKHB1, SSBP2, SLC37A4, AP1S2, CPE, UXT, MLF1, SPP1,
TMEM14B, SERP1, GFAP, RAP2C, FABP1, GGCT, PENK, PYCR1, ECM1, MMP12, CDKN1B, ENO2, F8, BTG3, CHMP3, PSAT1, TCEAL9, ZIC1, MXI1, GRB7

Down-regulated or lower (244):
GUCY1A1, ZYX, HPCAL1, PIK3C2B, FNDC3B, COL2A1, GOLGA8A, LAMP5, PRKDC, G0S2, PLIN2, GUSB, CADM1, IGF1, COL4A2, PYGB, LY6E, TRRAP, NOC2L, CTSC, PLXND1, MLXIP, PGGHG, ATP6V0D1, SFRP4,
ZW10, CBFB, SRM, FGF13, HOXC6, ST3GAL4, PEX6, STK10, LAMB1, MCTP2, TUFM, DLK1, TSPAN13, MGLL, ZNF586, FASN, MFSD1, ACADVL, PPARG, NDNF, EXOSC10, EIF3B, TSC2, MAN2C1, AACS,
SEMA3G, STAR, BGN, SLC39A8, QPRT, CAPN15, TACSTD2, C3, EPCAM, BANK1, TIMM9, TMEM131, DNAJA3, NNMT, P2RX5, SORL1, SERPINA5, WNT5A, TGFA, VAMP1, MAP4K4, MAGEA4, RELB, COTL1, RUFY3,
CCN1, ADCY9, STARD7, DMXL2, TMEM70, FTSJ3, GAREM1, COL9A3, TFRC, OBSL1, RABEP2, SLC4A2, EIF4G1, UBE2S, CHSY1, CHST2, VWF, ZNF512B, ADM, CD55, SFRP1, SDC2, CILP, THBS4, ARFGEF1,
ABLIM3, SOBP, AGRN, SPHK1, FARP1, HOMER3, CXCL14, MMP9, LAMB3, PLCG2, RGS13, ABHD6, TMEM176B, GRB14, A2M, MUC5B, CD93, IGFBP4, FN1, PITPNC1, NEFM, NR2F2, NUDT9, TGFB1, PLK1,
MTUS1, DLD, EEF1A2, KRT7, INHBA, LPIN1, LPCAT1, PXDN, SRRT, LAP3, CR2, SIRT3, STK17A, ITGB1BP1, MAGEA12, OPN3, CTSA, HOXC10, RRM2, AKR7A2, NLRP2, DUSP5, SPG7, HYOU1, EIF5A,
MAST2, NUCLEOLIN, ANO1, ADRA2A, TNFRSF21, IKZF1, CD44, ACSL1, GOLGA8H, EGR1, IMP4, DIXDC1, DTX4, TPP1, NID2, IRAK1, ESYT1, IER3, TGM2, RND3, MAP7, SLIT2, DHCR24, DHRS2, DPP4,
AKR7A3, P4HB, ITGA6, SHC1, TNFRSF10B, CXCL12, CAMK2N1, RAP1GAP2, PI4KA, FBL, ACTN4, REXO2, PPIF, PSMD2, COL7A1, DENND1B, GAL, ELAC2, XYLT1, TSPYL5, SLCO3A1, POR, TBX3, POLR3G, SLC20A1,
NPTX2, LIPG, SDF4, EXPH5, ARHGAP17, FABP4, NADK, NID1, GLG1, CCL19, CD36, PROM1, COL16A1, AMDHD2, PNKP, FHOD1, ARID1A, SASH1, TIMM13, PPM1F, SPON2, PIP, NOLC1, MIA, MET,
LAMA4, STIMATE, IARS2, MAGEA1, CXCL13, RUNX3, SERPINA1, AZGP1, STUB1, PHLDA1, PIEZO1, PFKFB3, LPL, SELENOP, NES, SLC30A1, TARP, POLR3E, PABPC4
